CPD002 PC3 24H-beta-escin-10.0
Homo sapiens, Enrichr library LINCS L1000 Chem Pert

Set type: genes differentially expressed after treatment with a drug or compound
Resource: https://clue.io/

Up-regulated or higher (70):
ADAM22, ADH5, AGO2, AHNAK, AP1S1, AP3S2, APOE, ARHGAP19, ARHGAP22, ARRB2, ATG13, ATXN10, BAP1, BTD, CACNG5, CBLL1, CDC25C, CELSR3, CEP76, CERS4, CHMP4A, CILP, COL1A1, CPD, CROCC,
CSF3R, DERA, DNAI2, EDA, EHD1, EMC7, EVL, FAM53C, FOXC2, FZR1, GOSR1, GPR107, GUCY1B1, GUCY1B2, HDC, HOMER2, HOXA11, ITGA4, JPT2, KRT6A, LAP3, LEPR, LRPAP1, NEUROG3, NOS3,
PAX4, PHACTR1, PHKB, PKLR, PLCE1, PTK2B, RAD50, REX1BD, SMC1A, SMNDC1, SORBS3, SOX11, TAF1A, TAF6, TAOK1, UBE2C, UBQLN2, ZWILCH, ZWINT, ZXDB

Down-regulated or lower (68):
- ABCE1 (ATP binding cassette subfamily E member 1)
- ABCG1 (ATP binding cassette subfamily G member 1)
- ACAD8 (acyl-CoA dehydrogenase family member 8)
- ACSBG1 (acyl-CoA synthetase bubblegum family member 1)
- ACSF2 (acyl-CoA synthetase family member 2)
- ACTB (actin beta)
- ADCY9 (adenylate cyclase 9)
- AJAP1 (adherens junctions associated protein 1)
- AK2 (adenylate kinase 2)
- AKR1C1 (aldo-keto reductase family 1 member C1)
- ALDOA (aldolase, fructose-bisphosphate A)
- ANKRD12 (ankyrin repeat domain 12)
- APOL5 (apolipoprotein L5)
- ARHGAP26 (Rho GTPase activating protein 26)
- ARHGAP33 (Rho GTPase activating protein 33)
- ARPP19 (cAMP regulated phosphoprotein 19)
- ASB1 (ankyrin repeat and SOCS box containing 1)
- ATP6V0E1 (ATPase H+ transporting V0 subunit e1)
- AURKA (aurora kinase A)
- BMP15 (bone morphogenetic protein 15)
- BMP7 (bone morphogenetic protein 7)
- C3 (complement C3)
- CALM1 (calmodulin 1)
- CASP10 (caspase 10)
- CD55 (CD55 molecule (Cromer blood group))
- CD81 (CD81 molecule)
- CD84 (CD84 molecule)
- CDC16 (cell division cycle 16)
- CES3 (carboxylesterase 3)
- CLEC1B (C-type lectin domain family 1 member B)
- CLN3 (CLN3 lysosomal/endosomal transmembrane protein, battenin)
- CLN5 (CLN5 lysosomal BMP synthase)
- CLOCK (clock circadian regulator)
- CNOT3 (CCR4-NOT transcription complex subunit 3)
- CNOT4 (CCR4-NOT transcription complex subunit 4)
- CNOT8 (CCR4-NOT transcription complex subunit 8)
- COX7A2 (cytochrome c oxidase subunit 7A2)
- DCAF16 (DDB1 and CUL4 associated factor 16)
- DFFB (DNA fragmentation factor subunit beta)
- DNPH1 (2'-deoxynucleoside 5'-phosphate N-hydrolase 1)
- DOCK6 (dedicator of cytokinesis 6)
- DPYSL4 (dihydropyrimidinase like 4)
- DUSP4 (dual specificity phosphatase 4)
- EP300 (EP300 lysine acetyltransferase)
- EPS8 (EGFR pathway substrate 8, signaling adaptor)
- EPS8L2 (EPS8 signaling adaptor L2)
- GPR161 (G protein-coupled receptor 161)
- HBB (hemoglobin subunit beta)
- IFI44L (interferon induced protein 44 like)
- ITGB3 (integrin subunit beta 3)
- KIF18B (kinesin family member 18B)
- KNG1 (kininogen 1)
- NAV2 (neuron navigator 2)
- NPBWR2 (neuropeptides B and W receptor 2)
- NPRL3 (NPR3 like, GATOR1 complex subunit)
- NR2F6 (nuclear receptor subfamily 2 group F member 6)
- NUP133 (nucleoporin 133)
- OXCT1 (3-oxoacid CoA-transferase 1)
- PMPCA (peptidase, mitochondrial processing subunit alpha)
- PNLIPRP2 (pancreatic lipase related protein 2 (gene/pseudogene))
- PRR5 (proline rich 5)
- RARB (retinoic acid receptor beta)
- RETREG2 (reticulophagy regulator family member 2)
- SNHG20 (small nucleolar RNA host gene 20)
- SOS2 (SOS Ras/Rho guanine nucleotide exchange factor 2)
- ST3GAL6 (ST3 beta-galactoside alpha-2,3-sialyltransferase 6)
- STAT5B (signal transducer and activator of transcription 5B)
- TRAPPC6A (trafficking protein particle complex subunit 6A)
